Organism: Homo sapiens
Source: Harmonizome dataset LINCS L1000 CMAP Signatures of Differentially Expressed Genes for Small Molecules
Set type: small molecule perturbation
Association: gene-small molecule associations by differential expression of gene following small molecule perturbation
Measurement: gene expression by L1000 assay

Increased expression (21):
- ADAMTS1 (ADAM metallopeptidase with thrombospondin type 1 motif 1)
- KRT5 (keratin 5)
- CCN1 (cellular communication network factor 1)
- PCP4 (Purkinje cell protein 4)
- CLDN3 (claudin 3)
- ALDH2 (aldehyde dehydrogenase 2 family member)
- SLC3A1 (solute carrier family 3 member 1)
- PAX8 (paired box 8)
- HDAC9 (histone deacetylase 9)
- USP22 (ubiquitin specific peptidase 22)
- SLPI (secretory leukocyte peptidase inhibitor)
- UCHL1 (ubiquitin C-terminal hydrolase L1)
- NMU (neuromedin U)
- TRIM2 (tripartite motif containing 2)
- TFPI2 (tissue factor pathway inhibitor 2)
- 1060P11.3
- EGR1 (early growth response 1)
- CLU (clusterin)
- EPHX1 (epoxide hydrolase 1)
- FGF13 (fibroblast growth factor 13)
- MECOM (MDS1 and EVI1 complex locus)

Decreased expression (39):
- ACTA1 (actin alpha 1, skeletal muscle)
- CHGB (chromogranin B)
- FABP5 (fatty acid binding protein 5)
- COCH (cochlin)
- DLK1 (delta like non-canonical Notch ligand 1)
- NPTX2 (neuronal pentraxin 2)
- CACNA2D2 (calcium voltage-gated channel auxiliary subunit alpha2delta 2)
- SERPINE1 (serpin family E member 1)
- VCAN (versican)
- ENOPH1 (enolase-phosphatase 1)
- CEACAM5 (CEA cell adhesion molecule 5)
- S100A12 (S100 calcium binding protein A12)
- ARG1 (arginase 1)
- SQOR (sulfide quinone oxidoreductase)
- AEBP1 (AE binding protein 1)
- CLC (Charcot-Leyden crystal galectin)
- INHBA (inhibin subunit beta A)
- MAGEA6 (MAGE family member A6)
- TSPAN4 (tetraspanin 4)
- GATA3 (GATA binding protein 3)
- HSD11B1 (hydroxysteroid 11-beta dehydrogenase 1)
- TF (transferrin)
- S100P (S100 calcium binding protein P)
- TM4SF1 (transmembrane 4 L six family member 1)
- MAGEA12 (MAGE family member A12)
- MAGEA3 (MAGE family member A3)
- PLPP3 (phospholipid phosphatase 3)
- EREG (epiregulin)
- BCL2A1 (BCL2 related protein A1)
- NID1 (nidogen 1)
- LYPD3 (LY6/PLAUR domain containing 3)
- RBP1 (retinol binding protein 1)
- BDH1 (3-hydroxybutyrate dehydrogenase 1)
- SPON2 (spondin 2)
- CXCL8 (C-X-C motif chemokine ligand 8)
- BGN (biglycan)
- PTPRN2 (protein tyrosine phosphatase receptor type N2)
- CEACAM6 (CEA cell adhesion molecule 6)
- PCOLCE (procollagen C-endopeptidase enhancer)

Set: BRD-K64857848_XMD-885_HEPG2_24_h_3.33_um
